Set: Bosentan (hydrate)_AsPC-1
Species: Homo sapiens
Database: Harmonizome dataset Tahoe Therapeutics Tahoe 100M Perturbation Atlas
Description: Bosentan (hydrate) perturbation in AsPC-1 cell line (Tahoe Therapeutics)
Set type: drug perturbation
Association: gene-drug perturbation associations by differential expression of gene following drug perturbation
Measurement: gene expression by RNA-seq

Increased expression (100):
AKAP12, PSD3, SLC20A1, ITGA6, PTMA, ERRFI1, EPS8, TSC22D2, UACA, NEK7, ADAM9, YWHAZ, VCAN, ZNF292, TRA2A, CDH17, MED13L, TOP1, SPTBN1, ERO1A, FGD4, MYOF, ASPH, NPM1, PPARG,
OGA, FNDC3B, AFDN, ARL6IP1, ANLN, ITPRID2, TRIO, RNF145, ZEB1, SQSTM1, PTK2, EPCAM, NCKAP1, BZW1, ITGB1, NOS1AP, BHLHE40, PNISR, ARHGAP26, CDC42SE2, XPO1, KDM6A, SLC5A3, NPTN, SLTM,
ATP13A3, CD46, KMT2E, PON2, SREK1, PRAG1, UBR5, PPP2R2A, RSRC2, SSBP2, B4GALT5, HIBADH, DST, NAMPT, SERINC1, MEF2A, OSBPL3, ZMYM2, HNRNPH1, RALB, SERPINE2, RTN4, QKI, AGFG1, HMGB2,
DSTN, SLMAP, MYO6, PLEKHA1, JMJD1C, LUC7L3, ANKRD10, CYP3A5, HNRNPA1, CPNE8, MBOAT2, CUL3, ACTR3, ARHGAP21, TES, LRRFIP2, ITGAV, MATR3, SBF2, RICTOR, HNRNPA2B1, PTPRR, WDFY3, SERTAD2, TMEM41B

Decreased expression (100):
- LAMB3 (laminin subunit beta 3)
- DHRS9 (dehydrogenase/reductase 9)
- SMURF1 (SMAD specific E3 ubiquitin protein ligase 1)
- IGFBP3 (insulin like growth factor binding protein 3)
- NDRG1 (N-myc downstream regulated 1)
- SACK1A (scaffolding CK1 anchoring protein A)
- FTH1 (ferritin heavy chain 1)
- UBC (ubiquitin C)
- TMSB10 (thymosin beta 10)
- KLK10 (kallikrein related peptidase 10)
- RABGEF1 (RAB guanine nucleotide exchange factor 1)
- ITGA2 (integrin subunit alpha 2)
- ARPC1B (actin related protein 2/3 complex subunit 1B)
- TXNRD1 (thioredoxin reductase 1)
- GAPDH (glyceraldehyde-3-phosphate dehydrogenase)
- TXNIP (thioredoxin interacting protein)
- ARPC1A (actin related protein 2/3 complex subunit 1A)
- EGR1 (early growth response 1)
- MXD1 (MAX dimerization protein 1)
- MCL1 (MCL1 apoptosis regulator, BCL2 family member)
- TRRAP (transformation/transcription domain associated protein)
- ERC2 (ELKS/RAB6-interacting/CAST family member 2)
- MUC17 (mucin 17, cell surface associated)
- HMGA1 (high mobility group AT-hook 1)
- F3 (coagulation factor III, tissue factor)
- CLMP (CXADR like cell adhesion molecule)
- CD55 (CD55 molecule (Cromer blood group))
- FLNB (filamin B)
- CALU (calumenin)
- HERC4 (HECT and RLD domain containing E3 ubiquitin protein ligase 4)
- FTL (ferritin light chain)
- ZSWIM6 (zinc finger SWIM-type containing 6)
- BLZF1 (basic leucine zipper nuclear factor 1)
- CALM2 (calmodulin 2)
- TPT1 (tumor protein, translationally-controlled 1)
- RAB7A (RAB7A, member RAS oncogene family)
- DIAPH1 (diaphanous related formin 1)
- UBE2H (ubiquitin conjugating enzyme E2 H)
- PPARD (peroxisome proliferator activated receptor delta)
- MAP4K4 (mitogen-activated protein kinase kinase kinase kinase 4)
- B2M (beta-2-microglobulin)
- SEC31A (SEC31 homolog A, COPII component)
- TPM4 (tropomyosin 4)
- TM4SF1 (transmembrane 4 L six family member 1)
- POTEF (POTE ankyrin domain family member F)
- EXT1 (exostosin glycosyltransferase 1)
- PMM2 (phosphomannomutase 2)
- P4HB (prolyl 4-hydroxylase subunit beta)
- PABPC1 (poly(A) binding protein cytoplasmic 1)
- CAP1 (cyclase associated actin cytoskeleton regulatory protein 1)
- PARD3 (par-3 family cell polarity regulator)
- PDXDC1 (pyridoxal dependent decarboxylase domain containing 1)
- P4HA1 (prolyl 4-hydroxylase subunit alpha 1)
- LAMC2 (laminin subunit gamma 2)
- ARF4 (ARF GTPase 4)
- ARPC2 (actin related protein 2/3 complex subunit 2)
- VIM (vimentin)
- HM13 (histocompatibility minor 13)
- EGFR (epidermal growth factor receptor)
- ZCCHC7 (zinc finger CCHC-type containing 7)
- UPP1 (uridine phosphorylase 1)
- ACTN4 (actinin alpha 4)
- MSN (moesin)
- AHNAK (AHNAK nucleoprotein)
- HSP90AA1 (heat shock protein 90 alpha family class A member 1)
- DOCK5 (dedicator of cytokinesis 5)
- THSD4 (thrombospondin type 1 domain containing 4)
- GCC2 (GRIP and coiled-coil domain containing 2)
- ACTR2 (actin related protein 2)
- GREB1L (GREB1 like retinoic acid receptor coactivator)
- TPM3 (tropomyosin 3)
- AKAP9 (A-kinase anchoring protein 9)
- TMBIM1 (transmembrane BAX inhibitor motif containing 1)
- RRBP1 (ribosome binding protein 1)
- MORF4L2 (mortality factor 4 like 2)
- FBXO11 (F-box protein 11)
- RIOK3 (RIO kinase 3)
- PKM (pyruvate kinase M1/2)
- HDAC9 (histone deacetylase 9)
- S100A11 (S100 calcium binding protein A11)
- POLR2A (RNA polymerase II subunit A)
- GOLGB1 (golgin B1)
- PHLDA1 (pleckstrin homology like domain family A member 1)
- SMC3 (structural maintenance of chromosomes 3)
- SEC24A (SEC24 homolog A, COPII component)
- DDX60L (DExD/H-box 60 like)
- ABL2 (ABL proto-oncogene 2, non-receptor tyrosine kinase)
- ZMYND8 (zinc finger MYND-type containing 8)
- ANTXR2 (ANTXR cell adhesion molecule 2)
- SP100 (SP100 nuclear body protein)
- OSMR (oncostatin M receptor)
- AK1 (adenylate kinase 1)
- IQGAP1 (IQ motif containing GTPase activating protein 1)
- TAX1BP1 (Tax1 binding protein 1)
- ACBD3 (acyl-CoA binding domain containing 3)
- GFPT1 (glutamine--fructose-6-phosphate transaminase 1)
- FUT8 (fucosyltransferase 8)
- SKAP2 (src kinase associated phosphoprotein 2)
- CEACAM1 (CEA cell adhesion molecule 1)
- HSP90B1 (heat shock protein 90 beta family member 1)
